Organism: Homo sapiens
Source: Enrichr library Ligand Perturbations from GEO
Set type: genes differentially expressed after treatment with a ligand
Resource: http://www.ncbi.nlm.nih.gov/geo/

Up-regulated or higher (297):
ABRACL, ACTN1, ADAM19, AKR1B1, AKR1C3, ALDH1A3, AMIGO2, ANXA1, ANXA2P2, ANXA4, ANXA5, ANXA8, AP3S1, ARF4, ARHGEF18, ARL6IP5, ARPC1A, ARPC1B, ARPC2, ARPC3, ATF4, ATP1B1, ATP5F1E, ATP5MK, ATP6V0E1,
ATP6V1D, BAG3, BASP1, BHLHE40, BLOC1S2, BTG1, C19orf33, C1orf74, CA2, CALR, CAP1, CAPG, CAPN2, CAPNS1, CAVIN3, CD24, CD59, CD63, CD99, CDA, CDH1, CDH3, CDKN1A, CDKN2A, CHMP5,
CIB1, CLIC1, CLIC4, CLTB, CNN3, COL1A1, COL4A1, COL4A2, COX6A1, COX7A2, COXFA4, COXFA4L3, CRIP2, CST6, CTSB, CTSC, CTSV, CYP51A1, DAD1, DCAF6, DDR1, DPYSL2, DSC2, DSP, DSTN,
DUSP10, DUSP4, DYNLL1, EFNA1, EFNB2, ELK3, EMP1, EMP3, F11R, F2RL1, F3, FDFT1, FERMT1, FKBP1A, FKBP1B, FLNB, FN1, FRMD6, FTH1, FTL, FXYD3, GABARAP, GADD45A, GJB2, GNG5,
GOLT1B, GPR87, GPRC5A, GSDME, GSTO1, GSTP1, H2BC12, HDAC1, HEBP2, HERPUD1, HIGD1A, HLA-C, HSPA5, HSPB1, IER3, IER5, IGFBP7, IL1B, IL6, INAVA, INSIG1, IRF6, ITGA5, ITGB6, ITM2B,
IVL, JAG1, JUP, KANK4, KIAA1191, KLF10, KLF6, KLK5, KRT14, KRT16, KRT17, KRT18, KRT5, KRT6A, KRT6B, KRT6C, KRT8, KRT81, LAMA3, LAMB3, LAMC2, LAPTM4A, LARP6, LASP1, LGALS1,
LGALS3, LIPG, LOC100129361, LRP11, LRRC8A, MAGED1, MALL, MAP1LC3B, MARCKSL1, MGST3, MIR21, MIR22HG, MLLT11, MMADHC, MMP9, MORF4, MSANTD3, MSMO1, MSN, MT-CO3, MT-ND4, MTCH1, MYL12A, MYL12B, MYL6,
NCK2, NDRG1, NDUFA1, NDUFS5, NEK7, NPC2, NQO1, OAT, OCIAD2, ORMDL2, OSTC, P2RY6, P4HA2, PALLD, PDIA6, PDLIM1, PEA15, PFN1, PGBD5, PLAU, PLAUR, PLEK2, PLP2, PLS3, PMEPA1,
PNMA1, PNP, PNRC1, PODXL, PPIC, PRDX5, PRNP, PROSER2, PSAP, PSMD2, PTGS2, PTPRK, PTTG1IP, RAB13, RAB6A, RABAC1, RALA, RASA1, RHOC, RHOD, RHPN2, RND3, RNF11, RPL39, RRAS,
RTN4, S100A10, S100A11, S100A16, SARAF, SAT1, SDC1, SDC4, SDCBP, SEC13, SEC61B, SELENOS, SEMA3C, SERINC1, SERPINA3, SERPINB2, SERPINB5, SERPINE1, SERPINE2, SFN, SH3BGRL3, SH3KBP1, SHC1, SIK1, SLC31A2,
SLPI, SNAI2, SOX4, SPARC, SPINT2, SPRR1B, SQLE, SQOR, SRP14, SRPX, TAGLN2, TALDO1, TAX1BP3, TCEAL9, TGFB1I1, TGFBI, TGM2, THBS1, TIMP1, TM4SF1, TMBIM1, TMBIM6, TMEM135, TMEM14C, TMEM154,
TMEM45A, TMSB4X, TNC, TNFAIP8, TNFRSF12A, TNFRSF21, TOB1, TP53I3, TPM1, TSPAN1, TUBA1A, TUBA4A, TUBB6, TUFT1, TXN, VAMP8, VCL, VIM, WSB2, XYLT1, YPEL5, YWHAZ

Down-regulated or lower (303):
CDK1 PHB2 TOMM5 PSAT1 SLC20A1 BLOC1S5 HMGN2 CCT8 TMEM123 EEF2 ODC1 ERH CTPS1 NHP2 TOMM6 CCT3 CDCA3 HSPD1 PRMT5 IMP4 RPS29 POLE3 GNL3 HIF1A FOSL1
SRSF2 CACYBP CDC20 PSMG1 MCM7 RRS1 PRMT3 AURKA SRM TUBB TCERG1 EEF1G BZW2 HSPA1A CCT5 LYAR NUP35 CEP55 NDC80 RUVBL1 FJX1 HNRNPAB PPID MRPL36 HNRNPA1
STARD7 IFRD2 CS CMSS1 AK2 TUBB4B NDC1 HMGN3 PDCD10 CDC123 C1QBP FBL CCNB1 SNHG16 CSE1L GJA1 SINHCAF CCT6A DAZAP1 HSP90AA1 PTMA NME1 NOLC1 HSPA8 CCT2
NUSAP1 IARS1 DUT S100A9 MT2A MCM2 NDUFAB1 EBPL RPL21 RRM1 WDR82 PBK ATP5F1B CHORDC1 NACA TRMT112 BANF1 PRMT1 SETP4 LARP1 AATF UBE2S PTGES3 LTA4H MT1E
RPL36 ZWINT CKS2 SNRPG CWC15 INTS13 PTMAP5 RAP1B GTF3A NOP58 PMAIP1 UHRF1 ENOPH1 DEK SHLD2 PPT1 MRPL3 JTB DDX21 NOC3L TBCA CDCA7 CIAO2A HSPA1B BUB1B
RPL7L1 UBE2T EBNA1BP2 PRC1 NUP107 PLK1 UBE2C ATIC MYC XPO1 CDK4 RUVBL2 MCM3 ABCE1 NUP37 MELK TRIP13 STIP1 HSPA9 LYSMD2 DDX1 HSP90AB1 LDHB METAP1 CDKN3
RPL35 COX7C IPO7 HSPH1 PRPF4 RPL3 ATP5F1C RACGAP1 CCNA2 MAD2L1 LBR RAN PFKM DHX15 RUMY4 TMEM69 DNMT1 ANXA2 ANLN CISD1 RPL7A RPL34 SET NDUFAF2 CCT7
SLC43A3 LDHA THAP12 FEN1 EIF3E SACK1D PA2G4 WDR12 ID3 SRSF1 HACD3 FAM216A MAT2A RPL22L1 PTTG1 POLR2H RBBP8 RTRAF EIF3CL DBF4 MRFAP1 RPS13 HSPE1 CTNNAL1 PSRC1
GEMIN5 TMA7 MCM6 NOL11 EPCAM ISOC1 SERBP1 FGFBP1 SPCS1 SNHG1 EIF4A1 PABPC4 RARS1 DDX39A APEX1 RAD51AP1 NOP56 CKS1B MRPS2 SNRPB UQCRFS1 RNPS1 YRDC CYCS EEF1A1
RPS6 RPS3A EEF1B2 ANP32B IMPDH2 DKC1 SSRP1 PPP1CC RPLP0 GMNN WDR45B EMG1 MRPL21 H4C3 RPL13A PRDX6 GGCT CENPA RABGGTB TPX2 RACK1 KARS1 AREG TRMT5 TUBA1B
BOD1 SEH1L RPS26 BOLA3 RPS20 DNAJA1 HNRNPR TUBA1C CXCL2 MTHFD1 CYC1 PCLAF TFRC SLIRP HMGB2 KNSTRN RRM2 CXCL1 RPIA MT-ND2 KPNA2 RPL32 WDR3 NAE1 COPRS
NPM1 MT-CO2 RPS7 PPA1 CCT4 AIMP2 RPL13AP6 MT-CO1 RPS2 NDUFB9 UNG DLGAP5 TIMM10 PAICS LAPTM4B SLBP ID1 PCNA SLC25A32 UTP4 NUCLEOLIN GINS1 PTDSS1 RPF2 KIF20A
PUS7 SNRPD1 AHSA1

Set: TGF-beta_human_HMEC-TR mammary epithelial cell line_GDS4071_ligand:245
Study: GDS4071
